Organism: Homo sapiens
Source: Harmonizome dataset Tahoe Therapeutics Tahoe 100M Perturbation Atlas
Set type: drug perturbation
Association: gene-drug perturbation associations by differential expression of gene following drug perturbation
Measurement: gene expression by RNA-seq

Increased expression (100):
FNDC3B, PABPC1, SMAD3, PLOD2, CD44, JMJD1C, SEPTIN9, GCNT2, PITPNC1, PRELID2, WWTR1, KTN1, KCNMA1, UACA, GPRC5A, MYH9, TBC1D8, TXNRD1, EEF2, HNRNPA2B1, RPS2, ICAM1, ZNF292, ARRDC3, ITGB1,
APLP2, HUWE1, FOSL1, DST, SMYD3, SEMA4B, RERE, RPS12, POLR2A, PTP4A2, ASPH, SERPINE1, EIF4G2, EFNA5, PDE10A, AKT2, PCBP2, SET, MYOF, ERRFI1, CSNK1A1, PLEKHG2, TRIO, NFE2L1, SFTPA2,
YWHAQ, ANXA2, ACTN4, IMMP2L, CENPF, SRRM2, NCOR2, RTN4, SPATS2L, WNK1, NFAT5, MYBL1, MED13L, YWHAZ, ZFP36, LDHA, SDK1, ARHGEF12, FLNA, HSP90AA1, VMP1, SPTBN1, ADGRG6, FAT1, ATXN1,
SMG1, MBNL1, STAT3, IPO7, ACTG1, DCBLD1, YAP1, ITGAV, HPCAL1, PDE3B, L1CAM, DGKD, CARD18, PHLDA1, EPAS1, MKI67, ANGPTL4, PXDN, SEPTIN7, PNISR, KMT2E, IGF2BP3, HSPD1, RACK1, SLC38A2

Decreased expression (100):
- AKAP12 (A-kinase anchoring protein 12)
- AHNAK (AHNAK nucleoprotein)
- PTMA (prothymosin alpha)
- GAPDH (glyceraldehyde-3-phosphate dehydrogenase)
- HSPA5 (heat shock protein family A (Hsp70) member 5)
- RPS16 (ribosomal protein S16)
- TMSB10 (thymosin beta 10)
- FBL (fibrillarin rRNA 2'-O-methyltransferase)
- TM4SF1 (transmembrane 4 L six family member 1)
- HSP90B1 (heat shock protein 90 beta family member 1)
- VIM (vimentin)
- H1-0 (H1.0 linker histone)
- ZCCHC7 (zinc finger CCHC-type containing 7)
- CANX (calnexin)
- RPS24 (ribosomal protein S24)
- RPLP0 (ribosomal protein lateral stalk subunit P0)
- NUCKS1 (nuclear casein kinase and cyclin dependent kinase substrate 1)
- SLC35F3 (solute carrier family 35 member F3)
- S100A6 (S100 calcium binding protein A6)
- VCL (vinculin)
- CTSD (cathepsin D)
- HMGA2 (high mobility group AT-hook 2)
- HDLBP (high density lipoprotein binding protein)
- RSL1D1 (ribosomal L1 domain containing 1)
- TPT1 (tumor protein, translationally-controlled 1)
- ATG7 (autophagy related 7)
- RPS21 (ribosomal protein S21)
- PSMC4 (proteasome 26S subunit, ATPase 4)
- CAVIN1 (caveolae associated protein 1)
- GNB1 (G protein subunit beta 1)
- PDIA4 (protein disulfide isomerase family A member 4)
- FTL (ferritin light chain)
- LMNA (lamin A/C)
- RPLP2 (ribosomal protein lateral stalk subunit P2)
- THSD4 (thrombospondin type 1 domain containing 4)
- EXT1 (exostosin glycosyltransferase 1)
- MYL12A (myosin light chain 12A)
- ATP5F1B (ATP synthase F1 subunit beta)
- CTTN (cortactin)
- RBM3 (RNA binding motif protein 3)
- CHCHD2 (coiled-coil-helix-coiled-coil-helix domain containing 2)
- ASTN2 (astrotactin 2)
- RPL8 (ribosomal protein L8)
- CARS1 (cysteinyl-tRNA synthetase 1)
- MYL12B (myosin light chain 12B)
- TPM1 (tropomyosin 1)
- ASNS (asparagine synthetase (glutamine-hydrolyzing))
- PRSS23 (serine protease 23)
- CALM2 (calmodulin 2)
- WASF2 (WASP family member 2)
- RPL36A (ribosomal protein L36a)
- MDK (midkine)
- ZMYND8 (zinc finger MYND-type containing 8)
- ZNF546 (zinc finger protein 546)
- PTPRF (protein tyrosine phosphatase receptor type F)
- RPL27A (ribosomal protein L27a)
- DEK (DEK proto-oncogene)
- SERF2 (small EDRK-rich factor 2)
- UBC (ubiquitin C)
- HMGB1 (high mobility group box 1)
- RPL32 (ribosomal protein L32)
- MAP1B (microtubule associated protein 1B)
- CSTB (cystatin B)
- FBXO27 (F-box protein 27)
- RPS5 (ribosomal protein S5)
- TMEM123 (transmembrane protein 123)
- ERGIC1 (endoplasmic reticulum-golgi intermediate compartment 1)
- HNRNPK (heterogeneous nuclear ribonucleoprotein K)
- GOSR1 (golgi SNAP receptor complex member 1)
- TANC2 (tetratricopeptide repeat, ankyrin repeat and coiled-coil containing 2)
- SOD2 (superoxide dismutase 2)
- MAP4 (microtubule associated protein 4)
- FRMD5 (FERM domain containing 5)
- RAB7A (RAB7A, member RAS oncogene family)
- EIF3K (eukaryotic translation initiation factor 3 subunit K)
- EHBP1 (EH domain binding protein 1)
- S100A9 (S100 calcium binding protein A9)
- IER3 (immediate early response 3)
- RPS25 (ribosomal protein S25)
- DRAP1 (DR1 associated protein 1)
- PRR13 (proline rich 13)
- VMA21 (vacuolar ATPase assembly factor VMA21)
- RPL12 (ribosomal protein L12)
- KPNB1 (karyopherin subunit beta 1)
- IFIT2 (interferon induced protein with tetratricopeptide repeats 2)
- MUSK (muscle associated receptor tyrosine kinase)
- RPL34 (ribosomal protein L34)
- RHEB (Ras homolog, mTORC1 binding)
- GOLGA4 (golgin A4)
- CD2AP (CD2 associated protein)
- UBE2I (ubiquitin conjugating enzyme E2 I)
- REEP3 (receptor accessory protein 3)
- TIMM50 (translocase of inner mitochondrial membrane 50)
- ARPC2 (actin related protein 2/3 complex subunit 2)
- PLIN2 (perilipin 2)
- ZNF407 (zinc finger protein 407)
- RSU1 (Ras suppressor protein 1)
- BMAL2 (basic helix-loop-helix ARNT like 2)
- ITPRIPL2 (ITPRIP like 2)
- RPS13 (ribosomal protein S13)

Gene set: Pexidartinib (hydrochloride)_PANC-1
Pexidartinib (hydrochloride) perturbation in PANC-1 cell line (Tahoe Therapeutics)
